# Altrenogest

Organism: Homo sapiens
Source: Enrichr library LINCS L1000 Chem Pert Consensus Sigs
Set type: genes differentially expressed after treatment with a drug or compound
Resource: https://maayanlab.cloud/sigcom-lincs/#/Download

Up-regulated or higher (245):
ABCC4, ACADVL, ADA, ADAMTS1, ADCY3, AFG3L2, AKAP8, ALDH1A3, ALDH5A1, AP2S1, APBA2, APLP2, AREG, AREL1, ARGLU1, BAD, BCHE, BCL2L1, BOP1, C1S, C5AR1, CA2, CALML5, CAMKK2, CAV1,
CCNL2, CD320, CD81, CD9, CD93, CD99, CDC20, CEBPD, CLEC11A, COL1A2, COL6A1, COL6A2, COL6A3, COQ8A, CRCT1, CRISPLD2, CSGALNACT1, CST3, CSTA, CTNNB1, CTPS1, CYFIP1, CYP26B1, DDX21, DDX39A,
DGKZ, DIO2, DKC1, DLD, DUSP4, DUT, E2F2, EEF1A2, EFHD2, EGR3, EIF5A, ELANE, EMP1, ENTPD6, EOGT, EREG, F12, F13A1, FADS2, FAT1, FBXO11, FOSL1, FOXJ3, GBE1, GJA1,
GLUL, GNG11, GPSM2, GPX1, GREB1, GTPBP4, HMCES, HMGA1, HNRNPA2B1, HNRNPM, HNRNPR, IARS2, IGFBP1, IGFBP5, IGLL1, INSR, IPO7, IRAK1, IRS2, ITGB5, ITPK1, ITPR3, JAG1, JPT1, KIAA0232,
KLK10, KRT15, KRT6A, KRT8, LAMB2, LAPTM4B, LDHA, LEF1, LMNB1, LMO4, LRFN4, LTBP3, LUC7L3, LY6D, LYZ, MACROD1, MAOA, MAP4K4, MARCKSL1, MAVS, MDH2, MICAL2, MIF, MLXIP, MMP9,
MPO, MRPS35, MSL1, MSL2, MSX1, MYBPC1, MYC, NAMPT, NCAPD3, NDUFB2, NFIB, NFIC, NIPSNAP2, NME1, NOLC1, NOP16, NOTCH1, NOTCH3, NPY, NR4A1, NRGN, NSMAF, NUP85, ODC1, OGT,
PCCB, PCDH9, PCSK5, PDIA3, PER1, PEX11A, PFKL, PFKP, PI3, PICALM, PIEZO1, PKP1, PKP3, PLCB3, PLTP, PLXNA1, PMEPA1, PNKP, PPP1R14B, PRC1, PRR7, PTDSS1, PUS7, PWP2, RAD23B,
RALGDS, RAMP1, RASSF2, RBM25, RBM28, RBM47, RCN1, REEP5, RHEB, RNMT, RNPS1, RORA, RPIA, RPS4Y1, RREB1, RRP1B, RRS1, RSBN1, S100A12, S100A9, SACS, SEH1L, SELENOP, SFN, SFPQ,
SFTPB, SLC16A1, SLC35F2, SLC39A14, SLC4A4, SLC75A1, SLC7A1, SMARCA4, SNRPD1, SNX1, SORD, SPARCL1, SPON2, SPRY2, SSRP1, SUV39H1, SYBU, TAF15, TBC1D4, TBX3, TCAF1, TCERG1, TCIRG1, TFPI2, THAP12,
TIMM13, TIPARP, TLE1, TMBIM6, TMEM164, TRIM28, TSPAN4, TXNRD1, UBE2G2, UCK2, USP7, UTP18, VCL, WDR3, WDR43, WDR82, WT1, YBX3, YWHAZ, ZBTB16

Down-regulated or lower (246):
YIPF5, RAB29, NPTX2, KDELR3, ELOB, PRB1, TDO2, BTG1, SPATS2L, RAB32, RBX1, CLDN3, ESR1, MYCL, OXA1L, NFU1, NNAT, DAB2, ACVR2A, SEC24D, CD8A, FGFR4, ACOT13, AMZ2, CYP4B1,
P2RX5, PROM1, IFIT1, SERPINA5, ID2, CLTA, FBXL12, SUPV3L1, TUBA1A, ASXL2, LBH, NFATC3, CYB5R1, BPIFA1, EMX2, PID1, RCBTB2, WASHC3, ACTG2, COL9A2, PYCARD, TOX3, TMEM260, CYP1B1, DEPTOR,
AKR1C2, VCAM1, EAPP, NEBL, A1CF, PTGER4, SGCE, APEX1, CLCA1, EVI2A, SCGB1D2, MARCKS, DENND1B, BFAR, RTP4, CDKN1C, CRABP2, NEK7, BMP4, TSPAN6, ITGB7, ACAA2, DHDDS, FGF13, PLLP,
EXT1, DIXDC1, HPGD, AKR1C3, SLC44A4, RPA3, SLPI, CEACAM6, HNMT, CEACAM1, BBOF1, OAS2, HERPUD1, IFI44L, CLDN10, AOPEP, EYA2, ANXA2, ASS1, AFTPH, SEL1L3, RARRES2, DNAJC12, FMO4, IFIH1,
TOB1, EAF2, NEU1, PAPSS2, DOK5, IFIT2, ASF1A, SHMT1, OPTN, MRPL13, DLK1, ATP10D, SH3BGRL, PPP1R3C, ZKSCAN7, NREP, RBP4, ORC1, CEACAM5, CFB, PRUNE2, GALNT3, IL1B, DEFB1, DDB2,
HSPB1, PLCG2, PTGDS, ARNT2, ELF5, RPS27L, PEG10, PSMA7, HOXD1, PADI2, CX3CL1, CCR2, SP110, FDPS, YPEL5, LITAF, PDGFD, SPINK1, REEP1, FZD2, PNMA2, SQSTM1, CREB1, WIPI1, WFDC2,
GATM, PIGR, KRCC1, PIEZO2, GPX2, FOLR1, ST6GAL1, PSMA2, SCD, CDH6, PLK2, TRIP6, ALDH1A1, ANG, COX7A2, CPB1, CDC42EP3, FILIP1L, FGFR3, CASP10, RBPMS, CEMIP, BHLHE41, OAS1, FKBP4,
RBM34, PLAAT4, IFI44, BBOX1, TSPAN1, DPYSL2, NAGK, ABLIM1, KCTD12, CARD10, VTCN1, RGS10, ARHGAP15, TPPP3, ARMCX1, ST6GALNAC2, TUBB2B, IDO1, SOSTDC1, HOXB2, CLU, PPP2R3C, DYRK3, CEACAM7, ADH1B,
SPINK2, TMEM176A, LCN2, BSPRY, QPRT, FBP1, TGFBI, COX7A2L, LGALS2, CETN2, AKR1C1, TGFBR2, FAM107A, ITGAE, BLNK, GALNT6, TNFSF10, NTAN1, ADRB2, FRZB, ZNF140, CRBN, BAG1, TCN1, SSR2,
CXCL2, MEIS1, MAP7, AMIGO2, HSD17B7, WASHC4, EXPH5, GAREM1, ZNF277, SLC2A10, GNAI1, CXCL12, PLEKHF2, UBL5, GMNN, CYP27A1, SCGB2A1, GNAS, SLC27A2, RAP1B, NME7
